# Rpmax Versus Rpmaxwt Prescs GSE138952 1

Organism: Mus musculus
Source: Enrichr library RNAseq Automatic GEO Signatures Mouse
Set type: genes differentially expressed between conditions of a GEO RNA-seq study

Up-regulated or higher (250):
Sft2d2, Krt18, Ptp4a3, Dph1, Marveld3, Mal2, Nectin4, Gpd1, Lad1, Pcsk6, Arsg, Tmem125, Uck2, Rrp12, Arap2, Gpx2, Tst, Anxa1, Dnah9, Hlcs, Sack1h, Comtd1, Manba, Cyb561, Patj,
Tspan1, Pgpep1l, Myo10, Satb1, Gsr, F11r, Plaat3, Acacb, Gpr149, Gstp2, Casp8, Ptprd, B3gat2, Stard13, Cxcr4, Mfsd6l, Psen2, Fa2h, Mest, Muc1, Shmt1, Rgl3, Pogk, Ipo4, Arhgef16,
Ifnlr1, Stard10, Cldn7, Trpm4, Prss8, Reps2, Ap1m2, Capsl, Grhl2, Cnksr1, Myh14, Fam110c, Fam174b, Myh7, Tmprss2, Zfp618, Desi2, Unc5b, Ggact, Sh3yl1, Gabra4, Bicdl2, Peg10, Tmem63a, Fh1,
B4galt3, Dcaf6, Kcnj1, Obscn, Rap1gap, Ablim1, Reep6, Cavin2, Tmprss4, Skap1, Galnt12, Cyp2j6, Exo1, Nvl, Chmp4c, Gm10232, Tmc6, Tnk1, Igsf9, Bcas1, Wdr81, Ctsc, Lin28a, Osbpl5, Neurl3,
Tmem238, Spata13, Tubb6, Esrp1, Anxa4, Fgf12, Ano9, Ttc22, Gipc1, Tbc1d16, Ldlrad4, Sccpdh, Grk2, Gipc2, Pnpo, Myo1h, St6galnac2, Pde11a, 2610528J11Rik, Gpr88, Tusc1, Derl3, Cyb5r1, Macc1, Ncstn,
Pkp3, Map3k15, Utp20, Cited4, Mapk13, Rasgrf1, Lactb2, Gale, Slc44a2, Slc1a5, Ptpn18, Aldh9a1, Cnpy1, Akap19, Tjp3, Nhsl3, Acaa2, Tuba4a, Pacc1, Vwa2, Ell3, Map3k20, Stx16, Ephb6, Smg7,
Iars2, Itpkb, Tdrd5, Far2, Sim2, Impa2, Dsp, Fam163a, Nup210, Ap5b1, Lamc1, Hhip, Parp1, Ttc39a, Crb3, Cgn, ADSS, Ephx1, Syngr2, Deptor, Mrtfb, Sox3, Gpd2, Mef2c, Sdad1,
Gabrg2, Pdia5, Elf3, Syce2, Adi1, Ccdc85a, Fyb2, Lima1, Angpt1, Zdhhc23, Nupr1, Slc52a3, Gm8113, Tdrd7, Scin, Riox2, Mettl13, Sytl2, Entrep2, Slc40a1, BC055324, Sult2b1, Nln, Mafb, Aldh5a1,
Mpc2, Bcl2l14, Chlsn, Cdc50b, Igsf8, Dennd2d, Fbxw10, Uhmk1, Ass1, Arhgef38, Oacyl, Ptgdr, Sprr1a, Gabrb1, Kcnk16, Scn2a, Rassf3, Mpzl1, Nectin2, Wdr26, Ablim2, Kcnh3, St14, Gpa33, Gpr156,
Tgfa, Mettl27, Sgpl1, Lamc2, Esrp2, Sack1e, A130010J15Rik, Slc39a11, Serpinb12, Coq8a, Glb1l2, Lyplal1, Scnn1a, Rrp15, Lrrfip1, Bspry, Zcchc3, Ovol1, Oprd1, Ppl, Dop1b, Ffar2, Slc35d2, Rab25, Lrrc8d

Down-regulated or lower (250):
Arhgef17, Usp4, St3gal2, Tcta, Sobp, Tgfbr1, Nlgn3, Th, Plxnc1, Slc12a4, Fbxo2, Zeb1, Nrip3, Bbx, Tmem255a, Nr1d1, Col5a3, Fam81a, Uba5, Six2, Dbr1, Fgfr3, Rassf4, Slitrk1, B3galt5,
Stag1, Rassf1, Zfp503, Ankrd35, Homer3, Chn2, Parp11, Wdr82, Bmp2, Rcor2, Cacng5, Dennd5a, Cdkn1c, Klhdc8b, Eif4e3, Dmpk, Snrk, Kirrel1, Pmepa1, Dhx30, Yes1, Isl2, Ip6k2, Oxsr1, Slit1,
Vat1l, Sema3f, Shd, Syngap1, Rims4, Pde9a, P4htm, Atp1b2, Ntn1, Ppm1m, Qrich1, Pagr1a, Nectin3, Zbtb46, Chst1, Ndrg4, Shisa8, Lrp12, Opcml, Gpc2, Nacad, Pink1, Arih2, Elavl4, Ip6k1,
Nicn1, Epb41l1, Ubp1, Galnt10, Higd1a, Tmem132e, Gpr62, Pcnx2, Rbm5, Gadd45g, Dag1, Pfkm, Cdh4, Mtx2, Adcy1, Setd2, Azi2, Msi1, Cited1, Sox4, Ttbk1, Nfix, Pde1a, Nat8l, Cd81,
Ptpn13, Zfp141, St3gal4, Ina, Dlg4, Lin7a, Pcdhb12, Clec2l, P3h2, Cntn2, Lrrfip2, St6galnac6, P4ha2, Sacs, Wnt5b, Efna2, Phox2a, Shisa5, Wdr48, Tro, Acsl6, Gnai2, Lingo3, Rbm6, Lrfn3,
Amotl2, Fam13a, Cacng2, Itgb4, Aard, Kcnab3, Proser2, Eln, Tns1, Prkcb, Mex3b, Wbp2nl, Mapk10, Camk2b, Atp1a3, Mdga1, H2-Q4, Spock1, Slc22a21, Klhl14, Cald1, Cacna1i, Nlgn2, Prrt1, Cdh8,
Cers1, Lama5, Dync1li1, Ly6h, Nt5dc3, Nptx1, Prex2, Mmp2, Aopep, Ryk, Sulf2, Zfp12, 1700048O20Rik, Zfta, Lamb2, Ntm, Mtcl2, Mlf1, Sema6b, Maob, Pxdn, Hhatl, Camk2n1, Ptk7, Cotl1,
Nck1, Eml1, Gpx1, Nt5e, Rapgef5, Dact3, Dusp1, Ccdc71, Skap2, Apeh, Exog, Cabp7, Dalrd3, Aif1l, Astn1, Limd1, Nxph3, Cadm2, Hivep2, Adamtsl2, Sox6, Kif15, Ssbp4, Clu, Rorb,
Cacng7, Nptxr, Tex101, Foxf1, Fam131a, P3h3, Clip4, Eif1b, Scamp1, Mrps22, Dzip1, Tmem115, Ptch2, Zfp354c, Rbms2, Iglon5, Armc8, Rhoa, Nprl2, Mrc2, Brinp2, Vegfa, Clasp2, Axin2, Slc26a6,
Cracd, Tle6, Galnt16, Apcdd1, Tent5a, Klhl40, Crtap, Jag1, Plod2, AI987944, Pex13, Mcam, Msl2, Bbs7, Aldoc, Zbtb47, Spred1, P4ha1, Nrxn2, Dbp, Adamts10, Pus10, Abhd5, Aldh1a2, Npr1

Study: GSE138952
